Organism: Mus musculus
Source: Enrichr library HDSigDB Mouse 2021
Set type: gene signatures collected for Huntington's disease research
Resource: https://www.hdinhd.org/

Genes (1280):
Mecp2 Add2 Hnrnpm Fmn2 Ipo9 Sfxn5 Baiap2 Hdlbp Map1s Lbr Prkca Dync1li2 Pacsin1 Nop58 Osbpl3 Cttn Gtf2f1 Snd1 Hspa4 Kmt2a Dpysl4 Igsf9b Bud13 Pdha1 Flii
Tollip Sgip1 Fau Glud1 Scaf4 Tmcc2 Sf3b1 Rpl36a Top1 Rpl18 Pdia3 Pds5b Atp2b2 Csl Sptb Cyfip2 Cul5 Brk1 Ubtf Hk1 Agfg1 Map9 Rpl3 Chmp3 Bclaf1
Mtor Chd2 Stx7 Sod1 Rcc2 Dbnl Pgp Cdk11b Cnot1 Jmjd1c Fasn Dkc1 Thrap3 Pclo Wdr83os Ywhag Hmgb1 Clint1 Ajm1 Zc3h4 Slc4a3 Hip1r Vipas39 Prkcg Wdr7
Sub1 Tenm2 Prkrip1 Tsga10 Cyfip1 Kif5c Lcmt2 Slc3a2 Rps3 Hepacam Pdia4 Hnrnpul1 Grin2a Tppp Mta2 Mpp2 Naa38 Erc2 Shank3 Ubr4 Pde4d Gclm Syn2 Vapb Plch2
Ankrd63 Acin1 Hectd4 Mras Rpl23a Tnc Slc25a22 Arhgap1 Taok2 Scamp5 Prpf8 Phf6 Mctp1 Dhx29 Nefm Chmp6 Rps8 Kif2a Cfl1 Fam171b Brd4 Map7d2 Ktn1 Diaph2 Asap2
Ube2d3 Tardbp Abce1 Luc7l Gdi2 Gtf2i Htt Agpat3 Stx12 Abcb8 Pllp Dync1h1 Cacnb4 Dido1 Rps19 Eef1a1 Ssb Ddx39b Zc2hc1a Macroh2a2 Tuba4a Map1b Rpl13a Pdzd4 Gpd1
Gnl1 Fam120c Camk2d Myo18a Flot1 Rpl18a Gfap Rpl15 Wdr44 Prkar1a Col5a2 Slc25a12 Cldn11 Osbp Hp1bp3 Cdc42bpb Pcf11 Thoc2l Rcan1 Eno1b Ywhah Cap1 Sarnp Rps11 Tanc2
Apc Wasl Ppfia1 Inpp5e Tubb2a Ap2a2 Itpka Wasf3 Dnaja2 Rph3a Sash1 Smarca4 Shisa6 Otud7a Camk2b Dip2a Scn2a Myo5a Mri1 Ahcyl1 Ddx23 Gpr158 Fnbp1 Rps14 Tatdn2
Trio Mapk1 Wnk1 Mtch1 Utp14a Nsf Dmxl1 Septin6 Adnp Rock2 Ppp1r21 Cand1 Ncam2 Gpd2 Tpm1 Rab35 Srsf4 Cntn1 Aimp1 Letm1 Ctnnd2 Septin4 Itpr1 Ermn Btbd8
Fh1 Srrm2 Smc1a Plp1 Syngr1 Cltc Dab2ip Ruvbl2 Gls Cse1l Krt8 Ap3b2 Speg Prkar2b Tuba1c Mthfd1 Eif4b Cct2 Gnas Map6 Plec Arhgef7 Pgam1 H3c13 Atp2b4
Add1 Igsf8 Rrbp1 Hspa8 Flna Cask Rap1gap Slc1a2 Pfkp Sdha Arhgap5 Marcks Septin7 Atrx Rps23 Fsd1 Myof Taok1 Spen Col4a2 Ap2b1 Adcy5 Hspd1 H2ax Itsn1
Ubb Kif3a Dnm1 Rps6 Pip5k1c Top2b Ddx56 Rpl6 Prkcb Mycbp2 Hnrnpk Pdcd6ip Mapt Snx3 Abr Srsf6 Hspa12a Pnn Eef1a2 Pkm Akap12 Camk2a Arhgap39 Ppp2r1a Thy1
Hsp90aa1 Gcn1 Npm1 Fam120a Nid1 Ndufs7 Gbe1 Cic Sgpl1 Rps15a Syt1 Bcas1 Rpl4 Miga1 Shfl Actr1b Aak1 Srsf2 Cpne6 Map7d1 Chmp2b Gnb2 Eif3c Dgkz Fga
Eif5b Tubb3 Mtcl1 Lzts1 Syt7 Atp6v1h Rpl35a Arf1 Bdh1 Spats2l Sgsm1 Ahdc1 Acsl6 Mast4 Arhgap23 Ehd1 Pgbd5 Adrm1 Ahcy Kcmf1 Rnpc3 Chd8 Luzp1 Rtn3 Reps2
Acly Epb41l2 Hnrnpa1 Lyst Baz1b Jmy Hadhb Pgam2 Cyb5r3 Dctn1 Pdap1 Stxbp5l Ppme1 Nipbl Rps4x Leng8 Rps9 Tln2 Homer1 Sugp2 Gria2 Jcad Retreg3 Abl2 Hcfc1
Mast3 Rpl26 Inf2 Sart1 Dlgap3 Ndufs1 Camkv Rbm14 Hmgxb3 Smpd3 Ogdh Eif4a1 Snx12 Nacad Agap2 Tjp1 Pcdh1 Ank2 Ndufa2 Gprin3 Ckap5 Tcea1 Uqcrfs1 Ap1b1 Src
Hnrnpa2b1 Myh9 Etfa Llgl1 Prrt2 Cit Pdcd5 Rpl19 Oxr1 Rims2 Rab21 Inpp4a Fbxo41 Septin9 Cep170b Unc13c Gnao1 Tjp2 Mta1 Septin8 Evi5l Myh11 Nop56 Aco2 Crmp1
Iqsec1 Eif5 Ptcd3 Atl1 Dnajc6 Cacnb2 Mtdh Grm5 Hspg2 Rims1 Lgi1 Ythdc1 Calm1 Basp1 Srsf3 Ywhab Eif3a Rps18 Ilf3 Coro2b Epb41l1 Pcdh9 Nrbp2 Prrc2b Ppp1r9b
Myh10 Eif2s2 Traf3 Rpl13 Rab1a Lpgat1 Cct6a Dlg1 Srsf7 Plekha6 Tmpo Ptbp1 Epb41 Lrrc47 Idh1 Eef1g Tub Rab10 Prpf31 Negr1 Fgg Vim Rapgef2 Gatad2b Gapdhrt2
Tubb4a Bin2 Synj1 Exoc4 Phyhipl Pfkm Tgm2 Smarcc2 Rabl6 Prrc2a Tra2a Phf3 Rap1a Abcf2 Ppp1r9a Slc25a4 Dmtn Crocc Rmdn3 Col1a1 Sec24b Eif4g3 Slc25a3 Ranbp3 Dbn1
Idh3b Got2 Sptan1 Mical3 Cpsf7 Lemd3 Inpp5f Hsph1 Mink1 Ddx1 Hmga1 Kcnd2 Pfkl Septin1 Nmt1 Jph4 Syt2 Atp6v0a1 Prxl2a Map1a Purb Copa Fis1 Iws1 Brsk2
Pygm Inpp5j Ddx46 Iqsec2 Actg1 Dhx9 Eif3d Hnrnpl Ccsap Pacs2 Ina Sipa1l1 Tuba1b Cstf3 Grk5 Sv2a Anxa7 Shank2 Wiz Sf3b4 Matr3 Dlgap2 Eif2b5 Zranb2 Lama3
Ndufa10 Hsp90ab1 Immt Kif21a Psme3ip1 Sec62 Chmp1b Ctnnb1 Mtss2 Dock4 Gabbr2 Kif3b Nckap1 Tmem47 Ndufa9 Rtf1 Daam1 Syt5 G3bp2 Pbrm1 Mapk3 Anks1b Impact Hacd3 Syn1
Vdac2 Dclk1 Arf3 Srp72 Larp4b Fkbp3 Tln1 Rbm28 Arhgap33 Alb Arf5 Mobp Grin2b Gtpbp4 Plcb4 Osbpl6 Rps5 Atxn2l Abi1 Vamp2 Wdr37 Marcksl1 H2az1 Prkacb Cdk14
Huwe1 Trim2 Eif5a2 Rpl5 Slc25a5 Hacd2 Magi3 Cavin2 Grid2ip Khsrp Ttbk1 Dlgap1 Ksr2 Mark1 Pabpc1 Plcl1 Gprin1 Agrn Ran Ptma Lrrc7 Micos10 Ddx5 Canx Aldoa
Hdgfl2 Rac1 Kcnma1 Bcr Gpatch8 Opa1 Syngap1 Stx1b Atp8a1 Mapre3 Arl6ip4 Pitpnm1 Eml6 Cdc40 Vapa Fkbp8 Lmf2 U2af2 Cacnb3 Raph1 Osbpl8 Decr1 Dhx30 Cep170 Rab3a
Ubxn4 Nf1 Col1a2 Ablim3 Aifm1 Hdac2 Rab14 Mtcl2 Ppfia2 Mal2 Vps13c Tufm Cacng8 Usp15 Sfxn3 Rbm39 Tmem229a Nefl Zmynd8 Dpysl2 Rpl28 Cenpv Eif3e Rbmx2 Ston2
Shank1 Pura Eif4g2 Bcap31 Anxa6 Specc1 Ntm Hnrnpa3 Dmxl2 Plcb1 Armcx2 Gramd1b Ppp2r5d Rsrc2 Fxyd7 Endod1 Psmc5 Lrp1 Sorbs1 Plcl2 Ncor1 Cbx5 Rapgef4 Plxna1 Snrnp70
Arglu1 Hivep2 Map4k4 Rab3gap1 Rpl7 Pip4p2 Aldoc Ubc Srp68 Ap2a1 Ptges3 Myo9a Col6a2 Raly Gpm6b Rpl17 Rasip1 Farsb Capn5 Pitpnm2 Map2 Rpl21 Nemf Polr1f Eif4g1
Vps35 Rpl32 Cpsf6 Hsp90b1 Eef2 Col4a1 Rrp15 H2ac12 Cdkl5 Ppp3ca Dnajc13 Mlc1 Cct3 Capzb Ptms Itsn2 Tsg101 Hirip3 Cracdl Cers1 Col6a3 Calcoco1 Cacna1a Hecw2 Kif1a
Dsp Dlg4 Ndrg2 Phldb1 Stt3b Wbp11 Arhgap26 Sptbn4 Rogdi Dync1i2 Dnajc2 Srpk2 Dld Nfasc Lama1 Iqsec3 Nefh Snap91 Ogdhl Hsd17b12 Zc3h14 Cc2d1a Wbp4 Nolc1 Rbm26
Naca Cacna1b Snrnp200 Ralbp1 Grin1 Ola1 Fyttd1 Clasp2 Dip2b Hnrnpll Akap5 Syn3 Anxa2 Rpl11 Gng5 Tmem43 Ppp4r4 Cdk13 Smarca2 Atp2b3 Rpl35rt Auh Relch Tex2 Paics
Cnksr2 Farp1 Cotl1 Mrpl2 Zbtb38 Cnp Sorbs2 Smarca5 Tubb4b Srsf11 Arfgef2 Hnrnpul2 Ppia Sf3b2 Myh14 Gnaz Brd2 Irf2bpl Atp6v1c1 Rtn1 Dlst Lingo1 Atp9a Sugt1 Rab11fip2
Adam22 Khdrbs1 Ahcyl2 Macf1 Srp19 Atp5pb Vamp1 Apool Rap1gap2 Upf3b Septin11 Klc2 Eef1e1 Ubxn6 Ap2s1 Col12a1 Dmd Mbd3 Ncor2 Dpysl5 Rpl27 Inpp5a Ckb Prickle1 Rpl8
H2az2 Srrm4 Camsap1 Myo1b Rps24 Pacs1 Grip1 Ahi1 Uba1 Rab8a Sun2 Rpn1 Rack1 Prpf4b Gstp1 Mars1 Snap25 Rnf2 Jakmip3 Akap9 Ppp1cb Elmo2 Srgap2 Prpf40b Adcy9
Eif2s1 Tnik Tecr Dock10 Hspa5 Srgap3 Scaf11 Slc12a2 Ehmt1 Lama4 mt-Co2 Ylpm1 Rbm10 Parp1 Mbp Rab11fip5 Gsk3a Cwc22rt1 Trim46 Rpl27a Diras2 Nav1 Usp14 Ap2m1 Cycs
Kras Csnk1d Abcf1 Shisa7 Rps16 Pgd Rasal1 Pold3 Reep2 Srsf1 Ccar1 Pcbp1 Pik3r4 Atp1a2 Nhsl2 Arhgef2 Cdk12 Lama2 Ddx3x Cdk9 Rin1 Hnrnpu Prdx2 Unc13a Trappc8
Atp1b1 Bin1 Amer2 Nipa1 Vps52 Ksr1 Slc25a27 Spred1 Kri1 Cul3 Slc25a1 Abhd16a Syne1 Tiam1 Ldhb Prkaca Dlg3 Tra2b Rbm15 Scaf1 Col6a1 Stxbp5 Sh3pxd2a Tcof1 Actg2
Add3 Hspa9 Mast1 Rps6ka5 Kcnq2 Macroh2a1 Dnm3 Rpl10a Vps4a Fbn1 Syp Bsn Rps27a Acat1 Lmna Atp6v1b2 Samm50 Dip2c Dhx15 Atg9a Ndufa6 Sipa1l2 U2af1 Ssrp1 Pgk1
Bptf Rnf126 Atp2a2 Aff4 Cdc42ep4 Fip1l1 Cnn3 Chmp1a Gng2 Palm Atp2b1 Eif2a Map2k7 Ep400 Sucla2 Septin14 Stmn1 Thumpd1 Zzef1 Metap2 Hspa1b Safb Atp1a1 Ywhae Il1rap
Lmtk3 Gap43 Uba52 Pes1 Sfr1 Washc4 U2surp Hspa2 Mark2 Ank3 Abcb7 Nucleolin Ahnak Stx1a Hecw1 Phf2 Rpl7a Stxbp1 Rpl36 Ankrd17 Larp7-ps Nup153 Cops5 Ank1 Cfl2
Dst Rbm25 Tubal3 Hspa1a Phip Pbxip1 Hdgfl3 Madd Nav3 Coil Nat10 Eml1 Lama5 Ndufa7 Camsap3 Glul Atp6v1e1 Elfn2 Terf2 Chtop Larp1 Ddx21 Prpf38b Begain Dpysl3
Dock9 Macrod2 Pcnt Ddx17 Nbea Gnb1 Slc4a4 Lmnb1 Dek Rps26 Surf6 Dlgap4 Hdgf Fyn Mprip Tpi1 Dnaja1 Ap1g1 Vcpip1 Rbmxl1 Msn Suclg1 Lamc1 Plppr4 Glcci1
Clasp1 Mapk10 Stmn3 Slc25a25 Atp6v1g2 Xpo7 Septin3 Srrt Atl2 Rpl24 Foxk1 Frmpd4 Cacna1e Pds5a Lsamp Vdac1 Spcs2 Ywhaz Slc25a11 Gspt1 Phgdh Clip2 Sumo2 Phb2 Map3k10
Sh3bgrl3 Sec22b Sfpq Ldha Cherp Pfn2 Pdcd11 Faf2 Lamb2 Chd4 Rpl37a Xrn1 Numa1 Tomm34 Afdn Rpl14 Sec63 Ptpn11 Ppp1r12a Rpl31 Cct4 Ddx24 Zmynd11 Stip1 Emc4
Lsm14b Eif5a Kctd16 Synpo Mdh2 Rrp1 Camsap2 Pi4ka Ctnna2 Zcchc17 Map4 Pcyt1a Brd3 Rps2 Snu13 Gng7 Dgkq Rbx1 Npepps Ppp1r14c Rps7 Golt1b Rpl10l Nudt21 Kcnq3
C2cd4c Chmp4b Snph Smc3 Tcp1 Exoc1 Nucks1 Ap3d1 Gnai2 Septin5 Pkp4 Serbp1 Rps13 Sik3 Hnrnpc Prickle2 Gabra1 H2ac15 Nifk Gapdhs Luc7l3 Reps1 Ccdc6 Aimp2 Jph3
Sbf1 Rnps1 Tbc1d10b Syngr3 Zc3h18 Lonp1 Pdhb Gna11 Acta1 Psip1 Pip4k2a Cct8 Luc7l2 Arfgap1 Csnk1a1 Csnk1e Camk2g Mapk8ip3 Tenm4 Aldob Tfip11 Rab3b Sccpdh Son Myo1d
Arhgap32 Esyt2 Prrc2c Fn1 Lrrc59 Ube2n Ccdc177 Grm1 Hnrnpr Caskin1 Agk Ildr2 Rtcb Nedd4 Dcaf5 Sirt2 Nono Arhgef33 Acot13 Trip12 Rasa3 Nid2 Epb41l3 Gsk3b Ipcef1
Eloa Sltm Cend1 Prpf3 Rps12 Actc1 Arhgap21 Nmt2 Cdc42bpa Ndrg4 Acta2 Scai Ncam1 Ctnnd1 Cpne5 Rab2a Ppp3cb Ezr Bcap29 Pa2g4 C2cd2l Otub1 Dnm1l Srcin1 Rbm22
Ddx50 Cadps2 Kif5b Ppfia3 Prkce Camk4 Rps25 Myo1c Ptbp2 Phactr1 Psd3 Gdap1 Ints3 Maged2 Jph1 Psd Hadha Ccdc88a Lamb1 Puf60 Wasf1 Brsk1 Cadps Srrm1 Sptbn2
Dlg2 Mog Atp1a3 Uqcrc2 Sptbn1

Gene set: Insoluble Brain Proteome Of WT And HD R6/2 Mice PMID29166617
Study: PMID:29166617
